# Cell-essential genes in ES-2 (part 2 of 2)

Organism: Homo sapiens
Source: BioGRID ORCS
Library: Toronto Knockout version 3 (TKOv3) (CRISPRn, knockout, Cas9)
Format: Pool, negative selection
Genes scored: 18053
Analysis: MAGeCK-MLE
Hit criterion: Score.1 (Beta Score) <= -0.6 AND Score.2 (p-Value) <= 0.05
Study: Kawabata A (2022), PMID 35723366

KO of hit genes results in decreased growth of the ovarian clear cell carcinoma ES-2 cell line

Hits, continued:
ABHD6, MRPL27, SLC22A31, ARMC5, ZP2, NKIRAS1, PPP2R3C, ATIC, ANK3, CHI3L2, DDX41, PEX14, BLOC1S5, TCF7L1, PYGM, MLNR, RRP8, AC007431.1, HLCS, RASGEF1B, APBA2, PAPPA, GPATCH4, NLRP12, ADRM1,
GID4, IPO5, IKBKG, ASS1, IQSEC2, RNF145, CASP12, NHEJ1, PIAS4, SYF2, NOCT, RWDD4, MRPL23, DLX3, NCF1, MSH6, ABHD17A, MAN2A2, NUDT17, OR51E2, SNAPC1, COQ3, CCDC71, DNAJC16, CEP44,
CLCC1, UBE2K, PI4KB, ADH6, ALDH8A1, DNAI3, MAB21L3, MID1IP1, VPS37A, NSRP1, NFRKB, CTH, CR1, RFX4, ZRANB3, XPOT, SPICE1, SLC30A8, MRPS7, CCNO, ESS2, PGLS, NTMT1, CWC22, NTAQ1,
DNAJC2, CEP85, ZFP41, TMEM203, TDG, ZNF589, RBMS3, AP1S3, C2CD4D, LIN9, SLC39A5, GLIPR1L2, PRKAR1A, TMEM259, VPS33A, ZNF384, SMG6, PLEKHO1, CATSPER1, RAD21, DNAJB1, SNRPD3, KCNT1, IQGAP3, PRCD,
ZCRB1, RMND5A, RUBCN, FERD3L, APEX2, PRKRIP1, CXXC5, ZC3H12B, DNASE1L3, FGF9, MIS12, SCEL, INTS7, HOXC5, AGMAT, MORN3, CATSPERZ, MOV10, MGAT1, TMEM63B, SSH1, CCDC89, MXD1, ALCAM, NFYB,
RSAD1, GLE1, TLX2, BAAT, DCPS, COL5A1, INO80B, TWF1, DRC4, DDX53, AUNIP, GATAD2A, AJUBA, PIP4K2C, AP3M1, CELA1, RBMXL2, RAMAC, C11orf68, PRAMEF2, SZT2, DRG2, TOR1A, INKA2, RNF150,
EHD3, CTNNA1, SIRT2, SLFNL1, BPNT1, SARNP, BET1, L3MBTL1, CCNT2, XPO7, ACAP1, MRPL42, KDM1A, NFIX, LRRC41, ARHGEF17, EED, C5orf46, DND1, MTERF1, PHAX, MRPL52, RC3H1, UROD, HOXC9,
ARHGEF7, QKI, DDX1, FNTA, WDTC1, PPRC1, SLC35G1, SLC7A1, FAM222A, CCDC17, AZIN1, ZSWIM4, FUT6, CAPG, IHO1, AFF3, CANT1, EDIL3, VPS53, RALA, KLF3, NBN, RAD23B, KRT31, TBX21,
WIZ, NR1I3, TPP2, MED13L, PHF10, CA7, TLE3, SPON2, RHBDD1, YY1, SENP2, HEXIM1, LRP5, ACSL3, DICER1, DYRK1B, SLC50A1, NOL7, SON, MAD2L1BP, EXO5, HMMR, METTL21A, ZDHHC18, RXRA,
PSMC3IP, GALNT2, ZDHHC24, PDCL3, NT5DC4, SMIM43, ERCC3, FAM215A, DUSP14, CLPP, PWP1, CHCHD1, PSENEN, SUGP2, CNOT2, WDR89, QTRT2, KLF7, NUDT8, WDR44, RIF1, ARHGAP9, MBLAC1, C19orf48P, GAS2,
SLC25A46, TRIM33, FCN3, FAM193B, DDX31, FOXP1, ZNHIT1, UNCX, LHFPL4, LCK, SUCLG1, UQCRH, IKZF4, FN3K, AP5B1, GRAMD2A, KLF16, TMEM127, CACUL1, REDIC1, WIPF2, ZEB2, NXPH4, CKAP2, COL9A2,
NHSL3, PLK5, FBRS, RAB3GAP2, BRMS1, CACNA1D, RDM1, DCDC2, GET1, PEX13, PGGT1B, FSAF1, SLC4A7, SLC6A12, LY6G6F, KCMF1, NBAS, FANCM, ASNSD1, KATNA1, PRKCG, IDH3A, SIRT6, SLC11A1, ATP6V0A4,
ZNF121, EFNB3, PAK2, LRRC36, BORCS6, PODN, STEAP3, DLEC1, TASOR, KDM2B, TMEM14A, BRD7, GOLT1B, CARS1, RIPK1, ERAP1, PILRB, VPS37D, OVCA2, TESPA1, GLT8D1, FAT1, RAB40B, EXD3, SLAIN1,
DHX29, SCGB1C1, EPN3, NKX6+AC0-1, ROM1, MAX, CSKMT, PPP2R5D, UGT1A3, PATL2, CAMSAP1, ALPL, POMT1, LINC03040, TSPAN4, WDR59, FBXL17, COG2, HDAC5, GAST, GOLM1, GDE1, AP1G2, ARRDC1-AS1, PYURF,
TAGLN2, POC1B, NUCB2, WDR47, CLCN3, GCN1, BARX2, LPAR5, MZT2B, LDHC, STRC, SLC7A5, IPO7, TRPC6, PAQR8, RBM47, ARF6, PPP4R1, CATSPER2, VEGFB, ENTR1, NEIL1, SYCP3, H2BC18, MIGA2,
BSDC1, SYT15, COX7A2, DIXDC1, ZNF852, LST1, TECRL, SLC25A33, BET1L, MAML3, MRPL43, MAPRE1, DNAJB6, RAC1, ANAPC13, MCM7, RBBP8, NKX2+AC0-5, FITM1, MICAL1, CREB1, FAM161B, UGP2, TYW2, SLC75A1,
NDUFB1, LETMD1, SP2, LYAR, TTC36, TXLNB, NCDN, ZNF143, RIC1, PPM1G, HARBI1, SLC16A6, MRPS28, HMGXB3, ANKS4B, AKIP1, SECISBP2, ZNF285, JAK3, STYX, CFLAR, WBP4, CNPPD1, CHMP4B, MSH3,
RTP1, RGL2, SESTD1, KCNN4, BCAP31, ACE, CPAMD8, C22orf42, XRCC4, WDR19, GDPD5, ISLR, RP11+AC0-542P2.1, OSBPL9, SAMD1, B3GNT8, KPNA6, CACNA2D4, HOXA11, SLC35C1, SDR39U1, RBM10, FDPS, ZZEF1, LHFPL1,
RAPGEF6, TLCD1, LRTM1, PRR3, CBY1, VMA21, DGAT2, ZNF704, GNPDA1, PHLDA2, AGBL4, SPMIP9, NAP1L4, ACTG2, CYP4B1, OR2C1, SPIN1, ALDOC, OTX2, HIPK2, AKR7A2, GSDMC, SLC29A4, HOXC13, DMBX1,
CD163L1, NDUFAF5, CERCAM, AMDHD2, DALRD3, SUCLA2, PIGH, MSI2, TMX1, MMP7, ARHGEF38, UPF1, TAF6L, IQSEC1, CCDC124, ZNF232, CDRT15, AKAP13, SHD, ATG4C, FMN1, TIFAB, IFNGR2, FZD2, HNF4A,
RELA, VEZF1, CCL25, PCDHGA8, GRAMD2B, KLF4, COL4A6, FOXD1, CDH3, ATPAF1, MLX, IDI1, HSH2D, RAB42, CTTN, AC106876.2, RNPEP, ESPNL, CR1L, PDZK1IP1, SOX15, UCHL5, MCTP1, PCDHA5, CD2BP2,
STARD7, TDP1, TRMU, SLC67A2, PCDHGA4, SMPDL3B, ADAMTS20, USP48, COX18, NT5DC3, DEFB130A, USP22, LRCH4, RSBN1, POC5, KLHL28, FOSL2, POU1F1, RBMS1, PICALM, H3C7, NBEAL2, YPEL5, APBA3, PRAC1,
TOR3A, TRMT1, BTG3, KLC1, ARRDC5, ADAMDEC1, CEP170B, PHLDB2, PDCL, ESF1, NPC1L1, ZNF136, GADD45GIP1, ZBTB20, CLCA1, CNIH2, TCL1B, ARPC2, GXYLT1, MIOS, CACYBP, PGM3, DNAJC8, SPRING1, TMEM223,
CACNA1C, NOVA2, MED19, CYB561D1, ARHGAP35, PCNT, OR1Q1, SUMF1, ENTREP3, XPO5, OR11H4, ODAD3, ADAT2, PDE4A, DRAM1, DCAF4, TCP11L1, SUCLG2, COL18A1, GPR137C, ESYT2, CLEC4G, CDCA3, ARG1, SFR1,
KIF2C, TIMM8A, AMPD3, NIPAL3, PIGS, PFDN2, MRPL20, RAB13, MLLT1, CNTF, ZNF772, NUP210L, OR13C4, RARS1, CERKL, TTLL3, HDAC9, TOR1B, CELF5, LINC02694, YEATS2, SURF1, HMGCLL1, IER5L, TEP1,
ISG20, ZNF784, NSMF, C5orf24, CNEP1R1, KLK12, MAP4K2, AARD, ADH7, VPS51, SNX17, SLC10A4, ZNF566, RSPH6A, SIRAL2, PLOD1, HSPA13, NF1, PLA2G12A, GLS, MOGAT2, SEC14L4, TERT, ABI2, ANO7,
MEMO1, ASTN2, CHMP5, WNT10B, AP2B1, KMT2D, NEK11, CLECL1, RDH13, ALK, OR4D10, ITGAV, ALG9, PRSS53, GFM2, LNX1, AGO2, PPIB, PAPOLG, C4orf36, OR51T1, HOPX, YAE1, BBS1, IKBKB,
RTN3, UQCR11, KLHDC10, FAIM2, RPAP3, RMDN3, ICMT, NSFL1C, IFT38, EIF3K, NR1H3, SYPL2, NDUFS7, C11orf52, WAC, OR10A4, CAMK4, TRAK2, MRPL58, MACIR, CNTN5, CENPBD1P, LRRC23, FRK, TYK2,
PRR18, SLC6A15, CPNE9, PRKG2, CEMP1, TMEM221, ANAPC10, PLLP, CXCR5, MMD, OSBPL8, SRD5A3, TNFRSF4, WASF2, CCDC136, RNF13, SLC25A45, TIMM21, SUV39H1, FAM32A, ROR1, KLK2, HTRA4, SH3TC2, TMEM161B,
NUDT6, MROH6, SRF, CD70, DOC2A, DLL1, SNX32, CHRNA3, PCDHA7, GPM6A, HNRNPDL, PERP, EMP3, CCDC70, FCRL5, CSPG4, G3BP1, VSTM1, FNBP4, PIGK, LRRN4, TMEM240, DNASE2, AKAP8L, CLIC6,
GRIPAP1, HEBP1, ARHGAP44, HTR3D, FMO1, IL32, UBE2V2, MOAP1, OTOS, ATAD2, TFCP2, ASTL, U2AF1L4, MORF4L1, RBM14, COG6, SLC2A10, TSG101, TMEM220, VWA5B1, EIF2D, HGS, SPRY2, DDIT3, HAPSTR1,
RBM43, STYK1, BMPR2, CALCOCO1, USP38, RRP1B, CYB5R3, ETFA, CYTH4, RBM48, SIRT5, HENMT1, GDF1, LRRK2, DNAJC14, DNAJC18, ZBTB1, TIGD6, WHRN, TMED10, ROCK2, MYL7, PLVAP, TMEM88, H3C3,
AKAP8, ACKR4, ARL9, PEX11A, NDEL1, LIN7C, SLC23A3, SLC10A6, SRM, MRPS30, FLCN, PXMP4, POU3F3, MBD3, ITIH4, UBE4B, ZBTB17, PTH1R, NAB2, STN1, RAB9A, ADGRA2, FLG, SPTBN2, HORMAD2,
GFI1, WNT1, GAA, PPP2CB, TEAD3, SMYD2, CES4A, DCDC2B, SRCAP, CEP68, TYRO3, CD4, AKAP1, ZNF627, PDXDC1, ARF1, ANKRD40, MANF, AZGP1, MEFV, CCDC142, BSCL2, VPS45, KCTD17, PDGFRA,
NDUFA9, RHOQ, ADAMTS10, TBC1D28, NSD1, GLCCI1, SOX10, HACL1, ZNF513, CTRC, ARHGEF39, SEMA4F, RNF25, VTI1B, GSTP1, CCDC181, LEO1, MBNL3, SACS, VPS54, CALHM4, DNA2, ACTRT2, ABCC3, WDR6,
TRA2A, TM7SF3, AGPAT2, RXFP4, ACD, MSANTD1, TBC1D1, CFAP157, PRRC1, SRSF6, SH3BP2, NECAP2, EHD1, DPM3, STX5, HBM, ALG12, DHX36, MRPS25, LARP6, TRPV3, PGCKA1, RNASE2, SMARCAL1, HIF1AN,
VPS36, NACC2, RARG, SMTN, LRP10, ATPAF2, VWDE, SPMIP4, H2BC26, ATF7, ZNF280A, HDAC10, VMA12, SLC44A4, CS, MED31, IKBKE-AS1, MMAB, KLK3, MEN1, MAFA, ZNF229, RICTOR, KDM5C, SLC46A2,
MTX2, GPX2, ATRIP, ACTG1, SENP8, RIC8B, PDHB, OVGP1, RSF1, GALNTL6, RNF41, COCH, SNX7, MATCAP1, NDUFS8, ACCSL, AGTPBP1, YIPF1, ZBTB35, PROCA1, CEP126, DPF1, MYCN, SLIRP-OT1, D2HGDH,
PLEKHG7, TRAF7, AGBL2, SLC18A1, FOXJ3, TNXB, GATA5, DEXI, IHH, MRPS33, CLIP1, RFXANK, RAPGEF4, NFATC2IP, ATN1, PLAC8, NUDT4, EPS8L3, MGAT5, CALML6, SGCA, B3GNT4, VAMP5, COL5A3, KIF22,
SUN2, RAB2A, MAP3K9, JRKL, TEKT5, DCUN1D4, MEF2C, CHRNB4, ERI1, LONRF2, ATRX, EXTL3, ZNF683, RAD51AP1, FLACC1, ZDHHC16, PCDHA1, SNX15, ARL6IP1, ACTRT1, TLE4, ZDHHC8, CCL24, CASC3, BCO2,
MCOLN3, YTHDF2, PABPC1, POMC, SRRM2, MANBA, NCR3, CNNM3, PLSCR5, KIAA2013, FAM227A, ZBTB47, C4orf33, ABCD3, GMFG, PHGDH, COMMD10, ESRP2, API5, BHMT, SESN1, ZDHHC17, AVPR1A, CDC42EP3, MRGPRE,
KLC3, GFRA2, CERS4, CCDC88B, ZDHHC6, ABL1, IST1, TIMCC, PLEKHM1, TMEM230, FAM3C, ERP29, CALML4, SNX14, ZNF225, MADD, AHDC1, ZER1, FGF21, HPCAL1, TIAM2, OR10A6, BHLHA15, FGFR3, STX18,
DPM2, CAPN1, PSME4, NCOA6, CLDN19, G2E3, BPIFB4, ZNF34, MAP3K1, FOXJ1, ZGLP1, SLC39A13, PCDH17, LYRM7, RAB17, ZMAT5, EXOC3L2, KRT23, FTHL17, SIPA1, SALL4, RFTN2, KPNA2, ATP6V0A2, OR10P1,
TSPAN1, TRAF2, ESRRA, MAPKAPK5, POR, UBE2Z, LNPK, CELSR1, DNAJA1, TBCCD1, ALPI, IGF2BP3, PRDX2, OR4X2, ZNF77, LEPROTL1, MAPK15, CENPE, USP3, CEP250, HNRNPA0, SUZ12, MPIG6B, MED23, CDH8,
NFE2, B4GALNT2, SLFN12, TMEM161A, IFFO1, TSC22D4, SLC17A7, FHIP1B, CRHBP, AP1M1, ZC3H12C, SOAT1, GNB5, SERINC4, EHD4, IRAK1, NR2F1, DEAF1, SLC34A2, XYLT2, RBP1, EVI5, RNF14, PRR12, CDHR3,
MYLK2, CYP4F3, GPS2, ANKRD62, PI4KA, VPS4A, CD63, ADAR, CNGB1, FHOD1, PYM1, STARD9, HSF5, NECTIN4, ATP11AUN, ZNF235, APEX1, MCM3, AMPD2, NEXN, TRAF4, IARS2, RXYLT1, THNSL2, ZNF347,
BECN1, ZSCAN32, FBLN7, CES2, NEMF, SHC3, ZFP3, SLC25A1, CASKIN1, RRBP1, FABP4, CTSF, IQCF5, LCN8, PEBP1, KCNA3, DPM1, CACNA1G, CLPTM1, IQGAP1, BTBD1, TSSK4, FOXE3, RAD54B, FOXK2,
ZNF691, CLEC4M, OSBPL5, ACVR2A, SRGAP1, GPR137, PCDHGA9, ARMC6, ATXN10, ARHGAP15, KCTD10, RPRD2, AMZ2, TTC8, GPR88, SMARCD3, SCG2, FAM114A1, CCDC8, EN1, STAC3, CCDC40, GRIN2B, PEPD, PIERCE1,
SST, PCYOX1, PALM, OR6X1, MRPL55, PDE8A, OR2AT4, EFNA3, RNF169, SLC22A3, BRICD5, CAPN7, GTF3C2, TBATA, PCDHGB4, TSPO, KY, PUS7, R3HDM2, ASB10, GJC3, CEP152, PNPLA3, LY6G5C, SLC35E2B,
TFAP4, PTGES2, CAMK1, SLC35D3, CCDC25, TMEM102, NPFF, PLEKHA3, INTS5, PRKRA, FCAR, FTO, B3GNT3, UBALD1, C1RL, HIGD2A, SERPINB12, MMP27, PPP1R3A, TSTD1, C2CD2L, DDX50, ITPK1, CD99L2, MYBPHL,
CFAP251, ITCH, ASF1B, RNH1, MLH1, BHLHA9, SLC6A8, TCFL5, PHF21A, CCDC82, NTN4, SLC25A24, ALX4, NINJ2, ZMYND10, TRIM45, OR52D1, ESM1, RADX, RALBP1, SAC3D1, MTHFR, UBTD2, PEX1, SIN3A,
TCIRG1, EPS8L1, ECHS1, SLC4A10, CEBPB, THBS1, TYW3, TOR2A, WASL, SHC1, INAFM1, PIWIL2, ALYREF, SPRY4, DSE, SPINK14, RCOR1, UBE2A, CRAT, CFAP97D1, CNOT1, NCMAP, RAB36, CHST3, ZSWIM3,
RASD1, B4GALNT4, TRABD2A, ACOX1, OAZ1, USHBP1, PMM2, IGF1, HES3, ADH1B, SCGB1A1, IER2, TMEM145, MAGEL2, UAP1L1, ADAM23, YIPF2, PABPC4, ATP8A1, APLNR, ALKBH6, TIGD5, FAM168A, STAU2, PCDHAC2,
CYFIP1, EBLN2, CHRNA7, KLF8, MIDEAS, ARRDC3, SLC39A7, GALNT14, FUS, EIF3L, TAL1, ADAM10, HAGH, FAM186B, NKAIN1, OR8U3, CEACAM1, LSR, HPS6, FECH, PALLD, RAB18, MIOX, SOWAHA, CIART,
CCR1, HMOX2, CCL16, HES4, CSF3, MLXIP, C8G, PRELID2, OR6Q1, EEF1E1, NUP98, ERMN, PLCXD3, GOLGA2, CTRL, SPATA21, CYP27C1, CTDSPL, SLC67A1, TEX38, CKAP2L, CLN6, CASTOR1, AP001816.1, APOLD1,
ACVR1B, HEXB, CCDC59, SBK1, ANKRD13C-DT, HASPIN, RBAK, FAM217A, FAM9C, MLEC, NEK10, ACKR1, FBXO22, BIN2, FOXO4, TACR1, RNF166, ADTRP, PCDHGA2, MGRN1, SURF2, TMEM25, FOXC2, MCOLN2, CYP4F11,
USP20, EGFL7, IRF5, CTDSP2, KIRREL2, PHF6, NSD3, ADRA1D, PGBD2, RALGPS2, TCHH, FAM110B, ATG13, MYH8, LSM4, RAB27B, THAP8, SATB1, SPPL2C, ZNF512, OR6N1, ADGRD2, TP53TG5, GRIN2D, RANBP1,
FBXW10, LYRM9, TET3, CASP14, HHAT, ADORA2A, TMEM52, PPP1R35, GATD3, CDCP1, MYRFL, NT5C3B, ABHD10, PNOC, SRSF2, UBAP1, LEF1, GTF2I, PIAS1, ATP6V1G2, HCLS1, IL3, APC2, PIK3R5, CERS5,
DET1, OR52B2, ZNF507, SCN11A, WT1, GDAP2, USP28, HOMEZ, SELENOF, SLITRK5, PDZD4, RASL10A, ALDH4A1, KCNJ1, STK11IP, CAMTA2, CD69, DES, RAB35, CD2AP, RHEBL1, GUCY1B1, GRAMD4, FSIP2, MAP3K3,
LRRC10, RP11+AC0-770J1.4, OAS2, MFSD8, ATP5MC2, GCLM, ZBTB12, TSSC4, NEMP1, PLPPR5, WDSUB1, ZNF8, STRIP1, CBX5, MRPL32, C3orf18, FBLL1, HPCAL4, ABHD14A, SAP30L, IPMK, CSAD, ADD1, OCEL1, DEPDC4,
PDLIM7, GPT2, FBLIM1, CCNI2, SIX2, CYP2U1, SEC61G, SLAIN2, AGPS, PLA2G1B, ZNF646, KCNN2, C1orf141, MAGIX, FGB, CREB3L3, TRNP1, PLK2, PON1, FUZ, CIMIP4, EVA1A, C19orf38, PAX3, FEM1A,
ZNF579, FGFBP2, ARF3, ZNF563, ARMH4, SLC26A3, VCPKMT, NOS3, KCNJ4, KXD1, FAM13A, MFF, ZNF423, PROZ, HEATR4, GORAB, SLC35A4, GLS2, MBTD1, EOGT, NADSYN1, ESPN, ABCB1, TAPT1, KRT76,
CLCN6, KBTBD6, EID3, MERTK, CD180, HAT1, PRKCSH, CNTNAP4, LMO1, NOTCH4, APP, MNT, PRKD1, MPV17L, TMEM132D, TLE2, P4HTM, GRINA, IFITM5, MINAR2, LGALS3, FAM3A, ADM2, CSK, MYBL2,
ERBB4, FOXI1, SLC16A10, ARMC9, TMEM222, TMEM81, TGM1, RAB4B, COX4I2, CAPN6, CD80, NUDCD1, ID1, POU4F3, ICAM4, MS4A7, MN1, PPP1R12B, PDZK1, MIB2, WSCD1, C16orf86, ANAPC16, MAPK8IP1, CCDC47,
HAPLN1, TAB1, ADRA1A, HDIP1, SLC4A1AP, DXO, NPY1R, GABRG2, L3MBTL2, PARP4, SEMA3D, FAM47E, OAZ3, TMEM59L, ALG5, HMG20A, PADI3, TTC12, YIF1A, SLC13A5, TLK1, SUSD2, MAEA, TMEM208, PDZRN4,
ARID3C, JUNB, SCNN1D, DPYS, USP15, SLC19A3, PM20D1, SLC2A5, RCBTB2, AZU1, SLC2A8, LSP1, BZW1, PCDHGA1, ADAM2, DUSP26, RNF7, PTGER1, USP25, OR51G1, DNTTIP1, ASB1, OXR1, LAMP1, FOXI2,
TOR1AIP1, PRSS27, SPATA17, 9142, NOS2, DISP2, KIF7, SYNGR2, CCKBR, FAM181A, METRNL, ZCCHC8, MICALL2, AFF4, NUAK1, EFCAB6, EVC2, ADGRE1, NT5C2, KNSTRN, ZNF282, GET3, KRT20, KCNK10, CDK18,
SLC5A6, BMPER, SMARCA2, SAR1B, SEL1L, CHCHD5, GPR150, DERL1, COQ10B, RIC3, FERMT3, GAN, PALMD, OR5B21, SMCO4, LENG1, TSHB, PAXX, MYG1, KCNA2, OR6B2, RPS10, KCNK5, MAP4K1, TMCC2,
CARF, C11orf86, SRL, CALHM2, TRIB1, ZYG11A, ZC3H10, SNX22, MUTYH, FHL1, METAP1D, CACNA1S, TLR8, CIMAP1A, GPAT2, DUSP28, RBSN, CABP5, CNTN3, VDAC1, MSRB1, SLC12A7, STAB1, HSPA6, PRPS1,
ANPEP, RPL3L, NEUROD4, FANCB, CBARP, CYTH2, RCN1, CDK3, DLX1, SLC35E1, UPF3A, FAM174C, NTNG1, SMPDL3A, PQBP1, PAG1, CNOT6, COXFA4L2, RAD54L2, CHAD, ADAMTS1, ASRGL1, SAMD14, STK35, ANGPT4,
SPRED1, TMEM117, SNCAIP, A4GALT, CDRT15L2, MOBP, ANKRD34C, CCDC167, WDFY1, DNAJC10, ARRDC1, SLC9A7, SMPX, GOLM2, SNTA1, CARINH, HOXB8, KCNJ14, NUP35, TMEM200B, FBXW5, GIMAP1, ASPHD1, PROK1, SEPHS2,
CACNG2, VAV1, SPATA6, LIG4, RIDA, CD82, NXN, DNAJA2, NCOA4, C3AR1, FRMD3, ALDH1L1, PRRG2, DIABLO, PGLYRP2, SOX2, GPC1, NEGR1, TATDN1, RAB5B, ZNF426, VWF, EEF1AKMT3, RIOK3, UQCC3,
SHLD1, ADCYAP1R1, MPPED2, FOLR2, NLRP5, PTMS, KPRP, KLF11, SPTLC2, GMEB2, RADIL, CDC42EP1, HBE1, DRICH1, ZNF45, H3C1, KLF5, C5orf63, CACNB3, FBXL19, LAYN, S1PR3, LZTFL1, S1PR1, KHSRP,
IL27, CIB1, STT3B, CNTN6, AIFM3, S100A12, FCRLA, CLK1, TNFSF13, BCAM, CDC42SE2, SEL1L3, LTBP3, COMMD5, SAMD9, ACACB, FNDC9, SLC29A2, INSYN2A, QSER1, TMEM132C, MYO5C, MAFF, SLC22A4, LYPD2,
ARL16, SETD4, MINDY2, FLT3LG, C5AR1, ATP13A2, AKNAD1, NTF3, CNOT6L, EME1, RSRC2, TPGS1, NOD1, DDX19A, PIWIL1, PNMA3, THRAP3, NTHL1, TRH, TMEM178A, DAG1, SLC22A25, SNRNP48, FOLR1, PDGFRB,
DCHS1, TOMM34, MAML1, CYB5R4, MARVELD1, HSD17B14, ASAP1, DMP1, FOSB, MLST8, EHBP1, CATSPERQ, NPHS2, OR52E2, ZBTB14, BST1, IFRD2, SLC17A8, CLSTN2, C7orf55+AC0-LUC7L2, ERBB3, MARCHF10, GTSE1, UBC, SEC23IP,
ZG16B, SLFN11, MICOS13, MICU3, CASP10, MAGEA8, DHRS11, LTB4R, CHLSN, EML3, TBX10, IGSF6, GDI2, CDR2L, IDO2, VHLL, ATP13A1, LNPEP, MMADHC, GAB3, STAT6, ANKRD13C, LRFN4, MGAT4B, TM7SF2,
OR5D13, TTLL7, CRELD1, ONECUT3, TNC, MMP10, SEC22C, SH3BP1, TPSAB1, CLCA4, AUP1, DPP10, MYO7B, SEMA7A, ANO2, KRT35, FCHSD1, CCDC27, SULT1C4, IL17RA, XYLB, GLI1, ATG5, FAM162A, OR4F15,
SMKR1, UNC13B, NQO1, SACK1A, RPH3AL, MYADM, USP19, CD248, ZRANB2, OS9, ABCC12, GSG1L, ATP2B1, TMEM270, ZNF598, LRCH1, SLC6A3, CEP131, SLC25A28, MNX1, GDF11, PDPN, USP9X, SLTM, LDLRAD4,
STAT5B, MCCC2, ANKRD13A, TBX6, OTP, HPCA, ADH5, UPK1A, RNF123, EYA3, GPSM2, SERPINF2, WDR83OS, DNAJC5B, LRP8, APC, OR5C1, DLK2, ATF4, PPP1CA, PRX, REEP6, GNA14, IGFBP7, NEUROD6,
TLR6, FASLG, TULP1, EGR1, BLACE, LINS1, COLEC11, NR4A2, GALT, PTK6, GCH1, RPS6KB1, RND2, BCL6B, BCHE, TACO1, TNMD, ACADM, FAM20A, SMCO3, OR1K1, COQ8B, UCP1, CFD, NDUFAF4,
DCAF5, NR2E1, CXCL17, C9orf163, TMEM144, DCLK3, FAM151A, MIEF2, LGR5, CLMN, PEX11G, THAP10, GATM, DDX43, CCDC93, PLD6, NCLN, MEIOC, CATSPERG, ATP6AP1L, STYXL1, SLC12A1, TEKT4, GPR176, GDF7,
PUS3, ZFP91, SPACA3, ERVMER34+AC0-1, LHX9, CPNE6, TUBB4A, KCNC3, ACTL10, PEX6, SCT, C12orf76, IQCN, MEGF11, KRT83, PIAS2, RBM42, SEC24B, RUNX1T1, CATSPER4, HJURP, OR10G8, ZNF540, PRAP1, FOXN4,
GCNT2, OR9Q1, FGD3, ANO6, C1orf216, HP1BP3, OR4D9, APOC4, HSF4, ZCCHC7, VIPAS39, COX16, TLDC2, CEP290, DIS3L2, OR51I2, AREL1, GALR2, FCGR2B, FBXL18, HOXD11, CR2, PRSS50, SLC35A5, TMEM139,
PLXDC1, NME6, KCTD18, SYT3, PCDHB14, SSBP4, COL6A2, NCK1, ZDHHC3, HTR3C, SYNDIG1L, ZBTB3, PCDHB12, MAPKBP1, MKI67, LYPLA2, USP44, LBR, SLCO2B1, THAP11, EFCAB10, PIPOX, PRKAG1, FUT8, PMF1,
LRRC15, TGFB1I1, FRS3, AEBP2, FBXO43, ABHD13, CDK2AP2, FAM3B, CTHRC1, NDUFA3, CD5, KRT19, LRRC25, ITPKA, OR4C15, WHAMM, SLC37A3, CNN3, ARL10, TMEM51, PDE4D, CREB3L4, DHX40, INSL6, ARHGEF18,
BAG4, ZNF101, LMBR1L, EPHA2, ZP3, HMX2, CCNG1, ZFP36L1, COPS7B, SLC12A9, DNAAF9, CEBPA, STX8, GCM2, TBXA2R, CES3, PROSER1, NNMT, KRABD3, CEACAM8, TMEM125, SLC9A4, TAS2R1, GULP1, SRSF4,
LHX8, PLIN3, DVL1, CYB561, TBC1D24, LMX1B, SOWAHC, PPP2R5B, GABRQ, CYP27B1, FAM149B1, ZFPL1, DENND2C, GALNT15, VAPA, NDRG3, UPP2, SACK1G, CCL19, GPX8, TMCO6, PTGDR, PLEKHB1, FICD, STOML2,
DOLPP1, PGM5, TRIM50, RAB11A, SLC35B2, CD34, EXD1, NAGA, EMP2, MPLKIP, ZNF7, KCNH7, DUS3L, DPEP1, SLC7A7, ZBTB8B, PYDC1, PCSK9, MUC20, TMEM237, ZFYVE9, GRIN1, HOXC6, DOK3, ING3,
KIF13A, GOLT1A, ITGB5, CRACDL, VPS39, MYD88, SHISAL2B, P2RX5, TNFSF8, OR4B1, FTL, TAF2, TCF24, ARHGEF40, C1S, UBE2B, HABP4, CTRB1, TSPAN16, MRTFA, STC2, DGKZ, PAF1, TTLL13, CBLL1,
TAC3, TEDC2, NAT16, ARK2C, CDYL, RAD23A, TBL1XR1, NMT2

Cells: ES-2 (Ovarian Cancer Cell Line)
Setup: Timecourse, 21 Days
Phenotype: cell proliferation
